Organism: Homo sapiens
Source: Harmonizome dataset Tahoe Therapeutics Tahoe 100M Perturbation Atlas
Set type: drug perturbation
Association: gene-drug perturbation associations by differential expression of gene following drug perturbation
Measurement: gene expression by RNA-seq

Increased expression (100):
IGF2, VCL, GBE1, PLAT, PTPRD, IGFBP3, NDRG1, STC1, NFAT5, CEMIP, LINGO2, MYCN, PCBP2, NALF1, RPL37A, TLE4, BPTF, PRKCA, GPC5, BCAT1, MCL1, DIAPH2, VMP1, FNDC3A, ITPRID2,
STAT3, ZSWIM6, MACF1, SLIT2, INTS6, PDLIM5, GPATCH2L, ZNF638, ATXN1, EEF2, VEGFA, PDE4D, EGR1, KDM4C, AKAP12, PITPNC1, ZCCHC7, HMGA2, CAMK1D, BNIP3L, NFE2L1, PALM2AKAP2, PSD3, MMAB, PTEN,
FERMT2, AHR, ASCC3, CENPF, NCOR2, RPS12, FLNB, CTNND1, AGAP1, NPAS2, SLC6A6, FNIP1, TIMP3, TBC1D22A, CDH13, EXOC4, ENAH, MBNL1, PLOD2, FN1, MYO1E, ITGA2, STK38L, RGS5, SNX14,
TANC2, JMJD1C, TRPS1, BNIP3, EPAS1, ACTG1, KIAA1217, USP34, LPP, GDF15, NAV2, ESYT2, GPRC5A, CTNNB1, UBA6, HOMER1, PTPRM, ANTXR1, HUWE1, CCDC88A, GOLGB1, L1CAM, ZFP36L1, SETBP1, PRKCE

Decreased expression (100):
DDX1, GAPDH, PTMA, COL1A1, COL3A1, LPIN1, FMN1, SYT1, HSPA5, RPS6, NUCKS1, NRG1, AHNAK, RPS24, RPLP1, DDX5, H3-3B, HSP90AA1, RPL38, CD36, HIF1A, AOPEP, SP100, EIF3A, TPST1,
RAD21, HAND2, KPNB1, HNRNPK, PCDH9, NPEPPS, RPL19, CCDC47, RBMS3, HNRNPU, CADM2, LGR5, GNAS, HSP90B1, ARID4B, TPT1, CCND1, RPL32, NAMPT, KDM3A, HNRNPH1, PARP14, AKT3, TRIB2, YWHAE,
IFI16, RNF213, ZNF804A, MAP1B, UNC5C, ST13, RPL4, B3GALT1, SCD, RBM39, EIF1, SMARCC1, CNTN4, FOXK2, NME2, HSPD1, WDR45B, STAT1, CACNA2D1, PRKDC, UBC, HIP1, H1-0, WAC, CANX,
GULP1, SLC25A36, GNB1, ILF3, SCN9A, DLC1, LOC112694756, MAP4, SLC8A1, TCERG1, ELF2, KLHL13, ASH1L, SCAF11, RPLP0, DSCAM, SSBP2, DDX17, ZFC3H1, ZC3H15, MEIS2, IGF1R, PHACTR2, PNRC1, IFIT3

Set: Terfenadine_CHP-212
Terfenadine perturbation in CHP-212 cell line (Tahoe Therapeutics)
